Organism: Homo sapiens
Source: Harmonizome dataset LINCS L1000 CMAP CRISPR Knockout Consensus Signatures
Set type: gene perturbation
Association: gene-gene associations by differential expression of gene A following perturbation of gene B
Measurement: gene expression by L1000 assay

Increased expression (250):
RPS4Y1, CCP110, KDM5D, KRT7, EIF1AY, TXNDC9, PADI2, ACOT9, RARRES1, LIMCH1, MFAP4, DDX3Y, F3, LGALS1, PCNA, FHL1, PKIA, IFIT1, STEAP3, SNAP25, FABP4, CXADR, SCGB1A1, PPP1R3C, HS2ST1,
MYBPC1, IDH2, NFIB, MX1, CFD, FBLN1, SMYD2, THBS1, SLN, APOBEC3G, CD163, IFI44, IFI44L, CHRDL1, SSX2IP, KRT5, SFRP1, NDRG2, PROM1, ITM2A, CMAHP, TMT1A, ATP1A2, VIPR1, ID1,
SELENOW, CCL5, FGF1, PID1, GPX2, EOGT, C3, SPARC, ELN, GGH, MYL2, CNPY3, SRGN, ADAT1, LZTFL1, MLH1, CCDC85B, H2AZ2, CASP2, FERMT1, CA4, PLTP, ENO3, LTBP2, KBTBD11,
DES, EFHC2, SERPINF1, ARHGAP26, AKR1C2, XAF1, CNTN1, TPPP3, LRP1, SYNC, MOXD1, TMEM231, CEP170, LRRC23, ALDH3B1, BID, CD300A, TNNC1, MX2, MAOA, CETN2, COQ8A, FHOD3, LBH, MAPKAPK5,
ACSL5, TNNI2, CSRP3, AK4, ACAT1, CXCR4, MYH2, MT1M, STK38L, ARHGEF40, DHRS3, NPM3, PGC, NIBAN1, MAB21L1, DHDDS, MT3, POPDC3, RB1, PPP1CB, COMMD8, MYL1, CPOX, KRT20, BBX,
ENO2, SLCO3A1, RSAD2, LYN, LTBP1, TFCP2L1, XPNPEP1, IL7R, GPX1, SPA17, GTPBP8, TFDP1, EVI2A, FAM216A, TMEM14B, CD48, SERPING1, ADD3, OAS2, SLC43A3, KRT23, TP63, LDB3, AQP4, MAD2L1,
METRN, PRSS12, NFIC, PTN, GABRP, TRIM22, UBE2N, NRGN, FCGBP, ATP2A2, FAM107A, HNRNPA3, KRT81, SELENBP1, FAM171A1, NINJ2, IFIT3, SECTM1, LSM5, CASP1, TYROBP, TPM2, A2M, SOSTDC1, KRT13,
SIRPA, TAGLN, CXCL12, PODXL, SPAG6, PRPS2, IFI6, TGFBI, SDC1, AGPAT5, NSL1, NME5, AKR1C1, GATA2, MACROH2A1, FRZB, CRIP2, UNG, VPS35, PRKCQ, TSPYL5, FAR2, C6orf62, ACTA1, HCRT,
ADH1B, HSPA14, CRABP1, TTN, RNASEH2B, GFAP, GSDME, PYGM, DNAAF11, NUCKS1, TNFRSF25, RPS17, TMEM47, CA9, HERC6, PENK, CENPBD2P, CRYAB, PLCB4, ARRB2, TNFAIP2, HBD, LRRC49, EPHB2, GNPTAB,
PLEKHJ1, SLC26A2, ARID4A, CKM, RELN, MELK, DKK3, CLC, INA, POGLUT1, EIF5B, RYR3, TUBA1A, HEG1, LGALS9, AIF1, NUP85, TUBA4B, RPP38, CYP4B1, DSE, C1S, CAMKK2, HSPB7, FABP7

Decreased expression (249):
XIC, LEF1, QPCT, NUSAP1, ARG2, HOXC6, TSPAN8, GULP1, SLC39A6, MYO1D, CDH1, FIS1, MSX1, ANKRD10, MAP7, ESR1, GRB14, TUBB2A, HOXB6, DPP4, S100A10, CASP10, KLK10, PEG10, EPCAM,
CHST15, CRABP2, STON1, TPBG, MTUS1, XBP1, CTSK, EGR3, GREB1, DNAJC12, PDGFD, H2BC12, PHLDA2, TRIB3, PERP, KLK11, GOLM1, SC5D, SHTN1, HOXB7, TMEM176B, PRDX2, TFPI2, PJA1, NKX2-2,
GCH1, ENPEP, SH3BP4, HOXB2, ENOPH1, MAFB, KRT1, SULT1C2, TBC1D9, AZGP1, CPB1, SCEL, FOXO1, TFF1, NID2, CDA, WLS, TRIB2, STEAP1, PDZK1, NR4A2, MYO6, LGALS8, CCNG2, TOM1L1,
CTH, SORD, PRPF4, CAV2, SLCO4A1, SEPHS2, PLS1, LGALS2, COBLL1, TACSTD2, RIT1, MLPH, CD55, FGF13, SOCS1, RAPGEF4, NPTX2, SULT2B1, DSG1, PGGHG, MARCHF6, KLK7, PAPSS2, PRAME, SLC19A2,
CPT1A, ZBTB10, UGCG, MYOF, NAXD, TES, NEU1, PRSS8, SLC7A1, TOX3, GNAS, TPD52, TM7SF2, DOCK9, SLC16A6, MAF, PRKD1, SPRR2B, CDIPT, SAV1, DSP, ALDH1A2, BACH2, ENPP2, SLC25A13,
CDK5R1, CTSV, PFKP, PLA2G12A, SERPINA1, APOA1, SCGB2A1, SPR, AADAC, CRCT1, CST1, SERINC5, GBP2, NEAT1, KDM7A, ACP3, SPINT1, ALDOB, ATP9A, STK39, ZSCAN31, CTSA, P2RY14, ANGPT2, DDX11,
TPP1, USP6NL, MDK, TMEM255A, RND3, NPC1, ARG1, SLC3A2, UPP1, SNX10, CANT1, HSPG2, IL6ST, ZNF83, SIDT2, PLK1, PEG3, SERPINB4, YAP1, SERPINA5, FLT1, DCHS1, ZHX2, UXT, CITED2,
EGR2, HOXC10, SLC1A1, TYRO3, ELOVL5, COL1A2, TMPRSS11E, PI3, TCL1A, QPRT, NOTCH2NLA, DEFB4A, MAGEA1, ABCA5, RCAN1, DCLK1, SMCO4, ASXL2, SGPL1, ADSL, ABCG1, KLK6, UGT8, PMEL, UBA1,
MLLT11, STC1, SCGB1D2, WASL, SMAD3, PPP1R13B, FZD5, CTSL, DDIT4, VNN1, COLEC12, SCUBE2, TSPAN12, TJP2, MEOX1, AHNAK, RAB38, TFPI, SLC6A14, LPP, ALDH8A1, EPB41L3, NPY1R, STC2, DPEP3,
SUSD5, PXDC1, DLX5, HAL, SGK1, SPRR1B, AMDHD2, ASNS, TFAP2C, SRP14, SLC7A5, SETD5, DLX2, FAF2, PLK2, WDR6, CCL17, SCNN1A, MAP3K5, SMPDL3A, RGS5, LRBA, ESRP2, CD40

Gene list: UGT1A9
UDP glucuronosyltransferase 1 family, polypeptide A9. This gene encodes a UDP-glucuronosyltransferase, an enzyme of the glucuronidation pathway that transforms small lipophilic molecules, such as steroids, bilirubin, hormones, and drugs, into water-soluble, excretable metabolites. This gene is part of a complex locus that encodes several UDP-glucuronosyltransferases. The locus includes thirteen unique alternate first exons followed by four common exons. Four of the alternate first exons are considered pseudogenes. Each of the remaining nine 5' exons may be spliced to the four common exons, resulting in nine proteins with different N-termini and identical C-termini. Each first exon encodes the substrate binding site, and is regulated by its own promoter. The enzyme encoded by this gene is active on phenols. [provided by RefSeq, Jul 2008] (NCBI Entrez Gene Database, 54600)
Link: https://ncbi.nlm.nih.gov/gene/54600
